HCN4
Homo sapiens, Harmonizome dataset LINCS L1000 CMAP CRISPR Knockout Consensus Signatures

hyperpolarization activated cyclic nucleotide gated potassium channel 4. This gene encodes a member of the hyperpolarization-activated cyclic nucleotide-gated potassium channels. The encoded protein shows slow kinetics of activation and inactivation, and is necessary for the cardiac pacemaking process. This channel may also mediate responses to sour stimuli. Mutations in this gene have been linked to sick sinus syndrome 2, also known as atrial fibrillation with bradyarrhythmia or familial sinus bradycardia. Two pseudogenes have been identified on chromosome 15. [provided by RefSeq, Oct 2008] (NCBI Entrez Gene Database, 10021)

Link: https://ncbi.nlm.nih.gov/gene/10021
Set type: gene perturbation
Association: gene-gene associations by differential expression of gene A following perturbation of gene B
Measurement: gene expression by L1000 assay

Increased expression (250):
CSGALNACT1, LTF, SLC5A6, SERPINA1, SORD, S100P, TGM2, CPS1, NEBL, MMP7, PBX1, SERPINB9, NAV2, ARHGDIB, CX3CR1, SELL, TCN1, CHP1, NFIB, NTRK2, HAL, TIMM17B, LRIG1, CHI3L2, MARCKSL1,
PIP4K2A, CHI3L1, SHTN1, TCIM, RNF167, KRT7, KCNJ16, GIMAP6, MNDA, LAPTM5, PDE8B, PADI2, PRAME, EIF5A, MAFB, PSIP1, LEPR, GABRP, PNMA2, LANCL1, PDE4B, GIMAP4, MLEC, APMAP, TBC1D4,
CRIP1, RPS4Y1, TACSTD2, CD93, CYRIA, SOBP, PRKCA, C1orf115, PON2, LGMN, PCDH9, FCGR3B, RAP2A, MUC5AC, TNIK, SERPINA3, NUSAP1, GPM6B, BCL2, SORBS2, IGFBP4, ALCAM, SLCO1B3, F12, DLG5,
NKG7, CD163, FYB1, ABLIM1, RCAN1, TAL1, TNFAIP2, GATA3, MLPH, ALDH9A1, SELENOW, KIF5C, SFRP1, CP, HYOU1, PTGES, CPD, EPCAM, GANAB, CENPE, NOVA1, PIP, FLNA, RHOB, TPX2,
A2M, GZMA, LUM, LCP2, LAMC1, GPR37, RFC5, SLC25A37, RARRES1, F3, CSF1R, BCL11B, MPHOSPH9, SLC25A15, C9, PTCH1, THYN1, SRC, LDLRAD4, ZFP36L1, GALNT6, RASSF2, DHTKD1, ANO1, TESC,
GCA, MS4A3, BCR, RXYLT1, UCP2, FCN1, ADGRA3, JADE1, PDIA3, COL4A5, RTN1, COL18A1, OLFM1, ICAM2, MCCC2, CROCCP2, DLGAP5, BIRC3, PHB2, COQ2, MYO1C, ITGB3, UBR4, SAMSN1, PACSIN3,
IL27RA, GRAMD1C, AGR2, MTUS1, NKX2-2, RAB27A, COCH, CPVL, P2RY13, BRCA1, ACO1, MYO5C, ZC3H13, AKAP12, PIGB, VTCN1, VWF, F5, CYP2E1, FOXE1, ANXA3, ACTN1, HERC5, C1QA, AGPAT5,
IMPDH2, CST3, STEAP1, EIF4B, P4HB, SPTBN1, CRP, CPOX, HHEX, ASRGL1, IGF1, PPP2R1B, DNMT3B, VCL, SALL1, CYP4F3, ELAPOR1, PDZD8, RNFT2, AHCY, CFI, SUCLG2, MTHFD1, PCYOX1L, DCPS,
ALDH3B2, DNAJC9, SMAD2, AQP9, TMEM254, ABCA1, AGTPBP1, LILRA2, MBD1, SAXO6, NRN1, CREG1, FANCL, IGFBP1, DDX42, PLEK, ACP6, PRKACB, FGL1, CDC25B, DIO2, DACH1, ITIH2, M6PR, KCNAB1,
APOC2, HCLS1, USP14, PPM1H, GBP1, KDM3A, PCCA, GLDC, PDE3B, KIF20A, SLC25A13, TRIM14, MPPED2, MSX1, ITIH3, RNF144A, NCAM1, HGD, TIA1, SYK, AKAP7, TRAPPC3, TBC1D31, C1QB, SMC2

Decreased expression (249):
MMP1, CHAC1, RNPS1, INHBA, SPINK1, CCND1, SNAI2, TIMP3, CA2, MIR22HG, GAS6, CLTB, ASS1, FOXD1, S100A2, ATF3, LOXL1, HERPUD1, GREM1, SST, PHLDA2, EMP1, SLC38A2, NUPR1, THBS2,
CLCA4, SOWAHC, SPRR1A, DPP4, CD55, PCK1, SLC38A1, TPSAB1, CXCL14, LGALS4, ELN, SPRED2, RGCC, BAMBI, MAP7, PMAIP1, MMP10, GUCA2A, ASNS, CDH11, TM4SF1, ELOB, ADIRF, SFRP4, AMIGO2,
HEPH, SNCA, CLIC5, ZNF395, LOX, CD99, GNA11, GATA6, RCAN2, RHOBTB3, VEGFC, STK17A, PERP, NT5E, DSP, MPC2, SPRR1B, GULP1, MFAP5, ADAMTS1, NPTX2, LRRC15, MDFIC, SULF1, SUPV3L1,
DUSP11, CEACAM5, STAP2, QPRT, MALL, CTSZ, DSE, COMP, VIL1, MAP1LC3B, COL11A1, SEPTIN10, COQ8A, PRR14, MOK, SLC20A1, LIF, CDHR5, CITED2, CHGB, COPZ2, SPON1, SPRY4, KRT20, PPP1R3C,
COX7A1, COXFA4L2, RABGGTB, STC2, CD9, DDR2, UBB, DDIT3, HOXB2, IDH3A, ADCY9, MUC2, SMAD7, KRT14, TFRC, UBE2L6, KLK11, MEP1A, RNF128, CAVIN3, AREG, TSC22D3, MYC, EGR1, GTF2B,
KLF4, SPRR2B, RAB9A, KLK10, ANGPT1, ATP6V0C, BAG2, POSTN, FST, PIK3CA, BDKRB1, AKR1C3, TENT5A, CEACAM6, RTN4, NVL, TUFT1, GCG, NOTCH1, SKIC2, NXN, ANXA4, RRAGC, RAB1A, TOX3,
CLEC3B, SMPDL3A, AKR1C1, SUGCT, ETFA, MCOLN1, IPO13, JCHAIN, CTSK, TNFRSF12A, HSD11B2, SLIT1, PPL, TCF21, UFM1, ASPA, AMDHD2, F2RL1, E2F2, ADM, RPL39L, P3H2, IRAG2, HTRA1, GEM,
AEBP1, KRT17, ASPH, NEAT1, S100A10, PPIC, RAD23A, PDCD10, MVP, FABP4, PIM1, ZNF160, TNNT1, MET, ZNF665, CSNK1A1, CREB1, FGFBP1, ATP8B1, TNFRSF17, NOTCH2NLA, SCRG1, MMP3, PLIN3, ZG16,
PAPSS2, HPGDS, UCHL1, CA4, KLF6, DDX3X, NYNRIN, SDC2, OSER1, AHR, CCDC68, TGFBR3, COL10A1, HOPX, WT1, TMEM70, TAF9, CPE, PHACTR2, FBLN1, EPS8, ZNF721, SPON2, RFTN1, TMPRSS2,
MUC4, ACAN, SERPINB2, FKBP14, RAB32, CEL, GLS, FBXW12, CCNG2, PKP2, SLC26A3, ZSCAN18, GRAMD2B, SERPINB5, PPP1R14D, ECM1, BEX4, FILIP1L, H1-2, FEZ2, ELOC, SERINC1, TGM1, HBD
